Gene set: CPC017 NPC 24H-w-13 hydrochloride-10.0
Species: Homo sapiens
Database: Enrichr library LINCS L1000 Chem Pert
Set type: genes differentially expressed after treatment with a drug or compound
Resource: https://clue.io/

Up-regulated or higher (17):
CDV3, DNAI2, DSC3, CD86, ECEL1, RBKS, BNC2, CDK10, NR1I2, LIMK2, FOXO3, ADRA1A, CLCNKB, PRX, IFT81, CAPZA2, APEH

Down-regulated or lower (49):
ZNHIT6, LSR, HMGCS1, BMAL1, ID2, DCPS, NR2F6, RAI14, CD24, CD207, IKBKE, DYRK1B, CSTF1, CCDC33, ZNF79, DHRS2, GABRR2, ALOX5AP, KBTBD2, PNLIPRP2, ZNHIT2, COL8A1, DCP1A, ZSCAN2, PMPCA,
CD7, ZNF783, CALM1, ITGB3, HMBS, DLEC1, ST3GAL6, BMP7, PIN1, PRB1, MTCL1, SGCB, CHEK1, BCR, MAPKAPK5, CPS1, WDR83OS, HNRNPH2, F8, NRCAM, CASP2, AP2S1, FAM53B, CCDC40
